Organism: Homo sapiens
Source: Enrichr library LINCS L1000 Chem Pert
Set type: genes differentially expressed after treatment with a drug or compound
Resource: https://clue.io/

Up-regulated or higher (31):
- ADH5 (alcohol dehydrogenase 5 (class III), chi polypeptide)
- APOC4 (apolipoprotein C4)
- APOD (apolipoprotein D)
- CALD1 (caldesmon 1)
- CASP10 (caspase 10)
- CBFA2T2 (CBFA2/RUNX1 partner transcriptional co-repressor 2)
- CD320 (CD320 molecule)
- CDK1 (cyclin dependent kinase 1)
- COCH (cochlin)
- DIAPH1 (diaphanous related formin 1)
- DMAC2 (distal membrane arm assembly component 2)
- DSG2 (desmoglein 2)
- FBXO11 (F-box protein 11)
- FGA (fibrinogen alpha chain)
- JMJD7 (jumonji domain containing 7)
- LAMB4 (laminin subunit beta 4)
- MNAT1 (MNAT1 component of CDK activating kinase)
- NOTCH1 (notch receptor 1)
- NPM1 (nucleophosmin 1)
- OGFOD1 (2-oxoglutarate and iron dependent oxygenase domain containing 1)
- OPRM1 (opioid receptor mu 1)
- RAB11B (RAB11B, member RAS oncogene family)
- RASSF2 (Ras association domain family member 2)
- RPA2 (replication protein A2)
- RREB1 (ras responsive element binding protein 1)
- S100A13 (S100 calcium binding protein A13)
- SLC22A1 (solute carrier family 22 member 1)
- SLC26A1 (solute carrier family 26 member 1)
- TCF20 (transcription factor 20)
- TMT1A (thiol methyltransferase 1A)
- UGDH (UDP-glucose 6-dehydrogenase)

Down-regulated or lower (10):
- APOBEC3G (apolipoprotein B mRNA editing enzyme catalytic subunit 3G)
- ATP2B1 (ATPase plasma membrane Ca2+ transporting 1)
- CLDN7 (claudin 7)
- COG7 (component of oligomeric golgi complex 7)
- EZH2 (enhancer of zeste 2 polycomb repressive complex 2 subunit)
- INTS3 (integrator complex subunit 3)
- OR10J1 (olfactory receptor family 10 subfamily J member 1)
- PNMA2 (PNMA family member 2)
- ZNF821 (zinc finger protein 821)
- ZNF83 (zinc finger protein 83)

Gene list: CPC001 PC3 6H-fk 888-10.0
